Set: PAICS
Organism: Homo sapiens
Source: Harmonizome dataset CM4AI KOLF21J CRISPRi Gene Perturbation Atlas
Set type: gene perturbation
Association: gene-gene perturbation associations by differential expression of gene A following perturbation of gene B
Measurement: gene expression by RNA-seq
phosphoribosylaminoimidazole carboxylase, phosphoribosylaminoimidazole succinocarboxamide synthetase. This gene encodes a bifunctional enzyme containing phosphoribosylaminoimidazole carboxylase activity in its N-terminal region and phosphoribosylaminoimidazole succinocarboxamide synthetase in its C-terminal region. It catalyzes steps 6 and 7 of purine biosynthesis. The gene is closely linked and divergently transcribed with a locus that encodes an enzyme in the same pathway, and transcription of the two genes is coordinately regulated. The human genome contains several pseudogenes of this gene. Multiple transcript variants encoding different isoforms have been found for this gene. [provided by RefSeq, Jul 2008] (NCBI Entrez Gene Database, 10606)

Increased expression (225):
BCO1, OTOP2, HTR1B, NSG2, CMTM2, LY6H, ZAR1, C3orf80, LGI1, CA1, SPNS2, LRRC32, PODNL1, CD226, SERPINB8, FAM209A, KASH5, PRDM1, SPON2, CABP4, RRAD, TRPV5, SLC6A2, FAM221B, USP26,
RSPO1, PLCH2, FGL1, CELA3A, PAX3, IGFL2, ZBTB42, HBA1, GUCY2F, MS4A15, GPT, HES2, NMUR2, ITIH2, SLC22A7, TMC8, TAF9B, GALR2, SLC39A12, GNRHR, NPIPA8, S100A2, KRT78, TCP11, CLEC5A,
RGPD3, ZFAT, WFDC11, FAM240A, HAO2, PLG, C3AR1, TMIGD1, PDC, IFIT1B, TTR, OR8G5, NECTIN4, RTL9, TAFA3, ANKRD42-DT, OOSP4B, SPAAR, SHISAL2A, MYMK, EZHIP, H2BW1, ODAPH, TBX10, C15orf62,
ABCA8, NKX2-4, SYCP1, LOC124905976, TSSK4, CFHR3, FOLR1, ENPP7, INHBC, CCIN, RHOXF2, C1orf87, RNF186, CCDC42, SOAT2, OR2L2, GZMM, ADGRG1, DMBX1, DNASE2B, ALB, AREG, RFPL1, SCGB1A1, ODF1,
SHISA8, GPR119, MUC17, FNDC9, IL19, IL1A, CHI3L2, ANKRD33, SUN3, HRCT1, VSTM1, ZMYND15, PGK2, LCNL1, KCNK3, GFI1B, OTC, C11orf97, CXCR6, CTAGE4, TBPL2, NOX1, KLF9, GOLGA6D, GABRE,
KLF1, ITGB2, ARL13A, NPAS4, PADI1, EFCC1, TAS2R43, LMAN1L, OR51I1, OR51I2, RAB7B, STOML3, IL17B, GPR150, PLA2G2C, GBX2, CCDC78, CYP2D6, CPLX1, NT5DC4, PATE2, SYNGR4, NT5C1A, OR56B1, LHX5,
MOS, SLC28A1, TMPRSS15, DCT, PSMA8, CLCNKA, SYTL4, SLX1B, RCOR1, LPAR2, CYBA, MOCS1, AXIN2, MDM2, SLC15A3, TLCD3A, PPME1, SERPINI2, SF3B1, KDM5B, RASL11B, VPS18, TIMM17A, WDR73, RPS13,
PSMD7, GARIN5A, UNC13C, EPN3, TEX101, PTGER2, KRTAP5-11, ANKRD35, PFKL, SHLD1, MLXIP, TNS2, LMO1, SLC6A1, GSDMA, SLC7A7, SEC16A, CPNE2, FAM111A, SLC16A2, ZNF212, RSPH14, HDAC4, KCNE3, SLC5A8,
NMT1, TMEM68, TMBIM4, TRAM2, AKNA, ELF3, PSAP, ANKRD6, ARFGEF2, SLC39A11, CCDC59, WNK2, GOLM2, RABEP1, GATAD2B, DNAJB1, PFKFB2, MDN1, CFAP20DC, DENND4C, SLC16A4, SLIT1, SUCLG2, RSF1, TACC2

Decreased expression (134):
DENND2D ZNF471 TMEM18 PAICS OR4D1 PIK3IP1 ZNF324B PLCZ1 LOC112694756 ST8SIA4 CHCT1 EEF1AKMT3 CAMK1G MMP25 PLXDC1 TNNI1 ATP1A4 LRRC36 MUC6 SLC16A11 AADACL3 NUTM2G LOC105378220 SPAG6 CD86
SPX TWIST1 SPHK1 RAPSN RASL10A FAM186A GOLGA8K CELA2A ASIC3 FMO3 GPRC6A PLAAT4 RGS11 DRC1 NHLRC4 EGR2 ANKS4B CTAGE9 TMEM176A ANXA10 LAIR1 C11orf16 HSD17B1 VWA7 CABCOCO1
BST1 BBS5 CELF5 TMEM278 LYSMD2 PRR13 RABL6 MTG2 MBD3 ARHGAP11B LEAP2 ZBTB4 TASOR ANTXR2 KMT2D ARPC2 TUBA4A RNF4 C14orf119 THUMPD2 GALNT7 HLA-DQB1 SYT4 MAGEA4 HCN3
LONP1 NCAN TRIM72 ZNF221 CISH ZNF888 FANCI SLC5A2 SV2C C1RL ZNF273 TBL3 XPR1 NUDT9 GARS1 STK39 NCOA1 SIRT3 KLF5 PDCL2 PIK3CB SULT1C4 ZNF723 ASB14 DYNC2I1
MRPL54 CARMIL3 H2AZ1 SCRN1 MRPL30 DLGAP2 GZF1 LIPE UBTD2 PDE4B TXNDC11 KIAA0513 COX20 VWA5B1 ZNF174 LYG2 ABLIM3 FSCN3 POMT2 CRYAB ZNF432 SLC2A13 RIMKLA ANKRD46 RNF44
BCO2 FLT4 PEX5L MRPL33 MRFAP1L2 PABIR2 TTLL5 PPP1R13L BTG3
